SNX20
Homo sapiens, Harmonizome dataset LINCS L1000 CMAP CRISPR Knockout Consensus Signatures

sorting nexin 20. SNX20 interacts with the cytoplasmic domain of PSGL1 (SELPLG; MIM 600738) and cycles PSGL1 into endosomes.[supplied by OMIM, Feb 2010] (NCBI Entrez Gene Database, 124460)

Link: https://ncbi.nlm.nih.gov/gene/124460
Set type: gene perturbation
Association: gene-gene associations by differential expression of gene A following perturbation of gene B
Measurement: gene expression by L1000 assay

Increased expression (250):
SCGB2A2, HSPB8, MAMLD1, XIC, KCNJ16, OXTR, MGLL, SCGB2A1, CLU, SYNM, PAPSS2, SCGB1D2, DKK1, MT1X, MATN2, ATF3, CRYAB, TFPI2, SLPI, STK10, MT1F, TNFRSF10B, EGR1, MBD1, MT2A,
TPBG, FLRT3, KRT7, GPM6B, OPHN1, TNIP1, LCP1, TM9SF3, PDZD2, KRT14, MT1E, MT1H, MT1HL1, NEBL, IL7R, SLC38A1, SERPINA1, HOMER1, WWC1, APOLD1, PDZK1, FGFR1, PFKFB3, IER5, SLC12A2,
TNFSF10, PIK3C2B, HEY1, ATP1A2, TUBB2B, DNAJA3, KRT5, EGR2, ID4, SFRP1, KRT23, DHRS2, HSPA1A, TACSTD2, CYP4B1, APOD, PUF60, GAREM1, STOM, BEX1, NAV2, PELI1, SEMA5A, EDNRB, TRPS1,
RBPMS, FAM107A, PIP, PTN, ANXA1, MFAP3L, AZGP1, CX3CL1, TFAP2C, NOTCH2NLA, BCAS1, IGF2BP2, GOLGA8A, ALOX15B, MCL1, IL6, CCR7, SNX11, SYBU, MAOB, ADAMTS1, IFI27, LGALS3BP, TRIM29, CXCL2,
TFRC, ITIH5, BEX3, SAMD4A, DYNLL1, MCAM, NOLC1, EPB41L3, FGF1, IFIT1, RBMS1, TENT5A, ADGRG2, MX1, L1CAM, STAT6, IFIT3, PDCD4, ABLIM1, GABRP, NFIB, ANO1, TGFBR3, TAC1, HEATR1,
REEP1, SGCE, EDN3, EGR3, ASPA, DOCK9, BST2, CRABP1, BMP2, ZNF721, HAL, KLF9, SOX10, FGF2, EPN2, ANXA3, SLC2A3, SUV39H1, ALCAM, RELN, CFD, RGS1, S100A11, MARK1, IER3,
ELF5, CRK, TIMM17B, QKI, KRT17, CXCL8, LRRN3, IL6ST, DIO2, CXCL12, TIMP1, KLF6, RAB21, ELANE, PLIN2, CDKN1A, PRRG1, GABARAPL1, PROM1, ETS1, NBN, S100P, PHLDA1, ADGRL2, SORBS1,
VWF, ZYX, PPIF, PTPRN2, SPRY4, MME, SCD5, CLC, SELE, RAB11FIP1, G0S2, CD36, MT1G, TARP, PLLP, TCN1, DEFB1, FMO2, STUB1, DDX21, PXDC1, MAP1LC3B, PKP4, BASP1, NTRK2,
NES, DMD, CDR2L, PRRC2C, TM4SF4, PABPC4, CHRDL1, ATG101, CSRP2, BDNF, TES, RAB8B, PTEN, PRPF4, AREG, HNRNPA1, SIRPA, MAGEA1, SEC14L1, WAPL, GAD1, KCNJ15, GFOD1, TFPI, NDE1,
SPRY2, RRAGD, GPR137B, ZNF586, FGF13, GPC3, ERAP2, GLDC, HSPA12A, RND3, MYOF, SLC75A1, ADIRF, ABLIM3, TP53BP2, PSMB8, LAMP3, HMBOX1, WNT5A, CDV3, IFIT2, CACNA1A, CNOT4, RNF4, WDTC1

Decreased expression (249):
RPS4Y1, GAPDH, IGFBP5, POLG2, IGFBP2, CD9, PLA2G2A, CHKB, BAD, RPS5, COMP, SERPINF1, AEBP1, CASP2, ENO2, C1S, NUPR1, WT1, CDC20, NBL1, NPY, EIF1AY, CTSH, NPC2, AKR7A2,
MAP7, MYB, TMEM126B, FUCA1, LRRC15, LGR5, TMPRSS2, STEAP1, DNMT3A, KDM5D, COL5A1, NMU, VCAM1, MARCKSL1, SIRT3, RAPSN, GLUL, TMEM135, RAMP1, IFITM1, CNN3, RAB25, CD99, DLK1, SELENOP,
MMP11, EPHB2, TMEM14B, MMP12, NDUFA5, C1R, FGFR3, COLEC12, TMEM158, NINJ2, CASP10, CAPG, HSD11B2, NEK2, FAM3C, POLR2L, GNG10, MCOLN1, CCNB2, SPTSSA, POU2AF1, SCD, KRT19, NUSAP1, SLC6A8,
JCHAIN, GJA1, SH3BGRL, SLC44A4, MAD2L1, UGT2B17, ACAT2, PALLD, LOX, MALL, TAX1BP3, NPM3, ASPN, GLS, GET1, COL10A1, GRAMD4, CEACAM5, SPP1, CEACAM6, SDHAF3, HNRNPL, PAPSS1, SFRP4, BAG2,
LY96, DHCR24, RNASE1, TOPORS, COL6A2, TPSAB1, PRKCB, TSPAN7, ITGB3BP, AKR1A1, C2, IL7, MPP1, FZD5, AMD1, H1-2, ENC1, LGALS2, GALNT1, PRDX4, HMGB2, MLF1, CYFIP1, GSAP, IQGAP2,
CLCA1, PLAAT4, HMGN4, F13A1, BCHE, PSMD10, LSS, RNH1, PPP3CA, SLC16A1, RACGAP1, SERINC5, SATB2, AGTR1, RTN3, C1QB, SELENOF, SIGIRR, SSBP3, CAPZB, BIK, GSTT1, PKP3, PTK7, AKR7A3,
GSTA4, HMGB3, AK1, IARS2, REG3A, MZB1, TMEM14A, ZSCAN31, MCUB, CCL13, CDH3, RAB38, CTSK, REG1A, GALNT12, LRBA, MAGEB2, ALDH1A2, THAP12, GNA11, ACP5, MDM4, GCHFR, CDKN1C, RDH11,
CDK2AP1, LGALS4, PYCARD, MYO1D, CRYL1, MFF, PLAU, REXO2, FABP1, TOX3, LOXL1, RFK, CYP2A6, PSMB3, ADAMDEC1, EPHX2, RPL29, MRPL12, ACACA, RNF144A, PCP4, DLGAP5, TRPM4, IFI30, EREG,
CEL, FAM162A, MEAF6, ICAM4, ANKRD10, PSRC1, MRPL23, ATP2C1, EVL, SELENBP1, IGSF6, NNT, PMP22, CHPT1, DDX3Y, IFITM3, HEBP2, QPCT, ALDH1A1, DBF4, METRN, AKR1B10, TOMM22, TFF3, USP9Y,
USP7, COCH, LSM2, FKBP1B, ANKRD36, HS2ST1, RARRES2, SERPINB6, TM7SF2, CAMK1, TMEM106B, P4HA1, MEX3D, HEPH, CALML4, ZNF124, ACTL6A, LRRC40, TMC5, GALNT10, ARL6IP5, NSMF, AMDHD2, GLO1
